Plasma-Like Medium Improves Lymphocyte GSE135936 1
Homo sapiens, Enrichr library RNAseq Automatic GEO Signatures Human

Study: GSE135936
Set type: genes differentially expressed between conditions of a GEO RNA-seq study

Up-regulated or higher (250):
AARS1 AC012314.1 AC012314.2 AC012314.3 AC012314.4 AC012314.5 AC012314.6 AC068134.10 AC112497.1 ACOT4 ADGRE5 ADM2 ALKBH3 ANAPC11 ANP32B APOBEC3B ARAF ARG2 ARHGEF19 ASNS ASS1 ATF3 ATF4 ATXN7L2 AUP1
B9D2 BCL2L11 BICDL1 BLOC1S2 BMERB1 BRD8 BST1 BTBD6 C19orf25 C19orf48P C3orf38 C6orf52 C6orf62 C9orf43 CALCB CAMTA2 CARS1 CBS CBX8 CCDC150 CCDC90B CD82 CDC50B CDT1 CEBPB
CEBPG CENPBD1P CHAC1 CHRNA6 CHST2 CIB2 CLBA1 CLIC4 COMMD4 COXFA4L2 CTBP2 CTH CXCR4 DBNDD2 DDIT3 DRAM1 EEF1D EID3 EIF1 EIF1B ELAC1 EMC10 EOLA2 EPC2 ESS2
FAM174B FAM229B FAM234A FBXL3 FBXO46 FERMT2 FIZ1 FKBPL GNAO1 GPR137 GPR34 GSDME H1-0 HERPUD1 HOXB9 IER5 IFT52 IGFBP4 INKA1 INPP1 ISM1 JDP2 JHY KAT5 KBTBD2
KLHL2 KRT10 KRT10-AS1 LAMB3 LANCL2 LBHD1 LRIF1 LRRC75A LYSET MAGEF1 MAZ MBD6 MCRIP1 MED18 MEPCE MEST MND1 MRPS33 MSL3B MT-ND1 MT-ND2 MT-ND3 MT1E MT1F MT1G
MT2A MTND2P28 MUTYH MYH15 MYO1A NAIF1 NCOA5 NEU1 NFYC NMB PARP6 PCGF1 PCK2 PGAP2 PGM2L1 PHGDH PHPT1 PKIG PKN1 PLEKHG4 PLEKHJ1 PLK2 PLN PLP2 PLXNB1
PPP1R15A PRRG4 PSAT1 PYM1 RAB39B RAB3GAP1 RABIF RALA RANBP9 RBM4B REEP2 RNF19B RNLS ROM1 RP1-228P16.1 RP11-168A11.4 RP11-2C24.9 RPL12P16 RPL18A RPL41 RPS19BP1 RPS5 RPS6KA2 RRAD SARS1
SAYSD1 SCAND3 SDF2 SENP8 SERPINE2 SESN2 SGF29 SIAH1 SLC2A9 SLC30A1 SLC35A5 SLC38A2 SLC3A2 SLC41A3 SLC6A9 SMIM11 SMIM19 SNUPN SP2 SPPL3 SPRN STC2 SURF2 TADA3 TAGAP
TATDN2 TCEA1 TEN1 THAP1 THG1L TICAM2 TIFA TM6SF1 TMBIM6 TMEM14C TMEM18 TMEM216 TMEM250 TMEM43 TMEM79 TMUB1 TNFSF13 TNFSF4 TOLLIP TRIB3 TSPAN13 UCK1 ULBP1 VCAM1 VLDLR
VOPP1 VPS51 WDR83OS YIPF2 YIPF3 ZBED10P ZBED3 ZDHHC12 ZDHHC4 ZFAND2A ZFYVE9 ZNF16 ZNF212 ZNF229 ZNF252P ZNF311 ZNF334 ZNF473 ZNF48 ZNF501 ZNF704 ZNF768 ZNF787 ZNF865 ZSCAN31

Down-regulated or lower (250):
AACS, ABHD13, ABI2, AC069368.3, AC092881.1, ACADSB, ACO1, AL034550.1, ALDH8A1, ANKHD1-EIF4EBP3, ANKRD34A, ANKRD36, ANKRD36C, ANKRD50, ARNT2, ARPC4-TTLL3, ARRDC4, ATP7B, ATXN2, BICD2, BTAF1, CARNMT1, CASP8, CC2D2B, CCDC186,
CCDC200, CCNL1, CCR3, CD180, CD226, CELF2, CH17-39B16.1, CHD9, CNN3, CPNE3, CRYZP1, CTD-2010I16.1, CTD-2331H12.8, CTD-2554C21.2, CUTC, CYP1A1, CYP1B1, CYP51A1, DCUN1D4, DDX5, DENND3, DENND6A, DGKE, DHCR24, DHCR7,
DNHD1, DOK6, DPY19L1, DRC2, DST, DUSP7, E2F3, E2F3P1, EBLN2, EEF2K, ELFN2, EMSY, ENTPD4, EPN2, FADS1, FADS2, FAHD2A, FAM171B, FBN1, FBXL2, FBXO36, FCRL5, FDFT1, FKBP14, FNBP4,
FOXJ3, FRRS1L, FZD3, GALNT7, GARNL3, GCLM, GK5, GNG2, GP5, GPD1L, GPR135, GPR157, GPRASP1, GTF2I, GUCA1B, GUSBP2, HHLA2, HIC1, HMGCR, HOOK3, HSD17B7, HYPK, IBTK, IDI1, IL9RP3,
INSIG1, INTS8, IQGAP2, IRAK3, ITGB1BP2, KIAA1958, KIF5C, KLC1, KMO, KYAT1, LCN15, LDLR, LIMK1, LPIN1, LRRC7, LRTM3, LY75-CD302, LYZ, MAGED1, MAGI3, MAN1A2, MCTP2, MFN1, MKRN3, MLLT11,
MRI1, MSMO1, MUM1, MYO5B, NAA16, NAA40, NAGA, NBEAL1, NBPF20, NEK6, NFRKB, NKTR, OGA, OSMR, PANK3, PCYOX1L, PDCL, PDE5A, PDK3, PHB1P9, PHF10, PIAS2, PICALM, PIGL, PIP4K2B,
PITPNM3, PLEKHA8, PRG2, PRKAA1, PRKAR2A, PRMT9, PRPF40B, PTPRVP, PUS7L, RAP1GAP2, RBM25, RBM41, RBM44, RBM6, RBPMS, REEP3, REXO1L1P, RIMKLB, RP11-1023L17.1, RP11-111H13.1, RP11-1348G14.1, RP11-177C12.1, RP11-255H23.2, RP11-33B1.1, RP11-474D14.2,
RP11-474G23.1, RP11-551L14.4, RPL32P3, RPL7AP10, RRBP1, RRP7BP, RSKR, SASH1, SC5D, SEC24D, SEC61A2, SETD5, SHISAL2A, SHPRH, SLC17A9, SLC22A5, SLC23A2, SLC25A29, SLC4A4, SLC4A7, SLC60A2, SLC68A2P, SLC6A6, SLFN13, SLIT1,
SMAD5, SMG1P6, SMIM11B, SNRNP48, SP4, SPART, SPCS3, SPIB, SQLE, SREK1IP1, SRRM2, SRSF11, STAG3L2, STAG3L3, STARD4, STAU2, STIMATE-MUSTN1, SYT15, TEX56P, TIMM10B, TMED7-TICAM2, TMEM170B, TMEM65, TPP2, TRPM4,
TSNAX-DISC1, TSPAN18, TTC3, TXNIP, UBA6, UBE2J1, UBR3, USP28, USP30, USP46, VCL, VN1R83P, VPS13A, WDR27, ZBTB11, ZC3HAV1L, ZFC3H1, ZKSCAN8, ZNF101, ZNF207, ZNF483, ZNF573, ZNF778, ZNF841, ZRANB2
